Organism: Homo sapiens
Source: Enrichr library LINCS L1000 Chem Pert
Set type: genes differentially expressed after treatment with a drug or compound
Resource: https://clue.io/

Up-regulated or higher (7):
- EPS8L2 (EPS8 signaling adaptor L2)
- GDI2 (GDP dissociation inhibitor 2)
- GOLPH3 (golgi phosphoprotein 3)
- HHLA1 (HHLA1 neighbor of OC90)
- LINC00472 (long independently transcribed non-coding RNA 472)
- OGT (O-linked N-acetylglucosamine (GlcNAc) transferase)
- PIP4K2B (phosphatidylinositol-5-phosphate 4-kinase type 2 beta)

Down-regulated or lower (13):
P2RY13, ACTB, RECK, NAXD, KCNJ13, KCNJ14, CFH, NUP210, FOXI1, ADCYAP1, MOG, CCDC144A, FEZ2

Gene set: CPC011 VCAP 24H-nifedipine-10.0
